CPC009 PC3 24H-BRD-K70871370-10.0
Homo sapiens, Enrichr library LINCS L1000 Chem Pert

Set type: genes differentially expressed after treatment with a drug or compound
Resource: https://clue.io/

Up-regulated or higher (19):
- CAPRIN1 (cell cycle associated protein 1)
- NCK1 (NCK adaptor protein 1)
- MTA1 (metastasis associated 1)
- KAT7 (lysine acetyltransferase 7)
- NPEPL1 (aminopeptidase like 1)
- PRPF18 (pre-mRNA processing factor 18)
- DNMT1 (DNA methyltransferase 1)
- JAG2 (jagged canonical Notch ligand 2)
- SFRP1 (secreted frizzled related protein 1)
- NPRL3 (NPR3 like, GATOR1 complex subunit)
- UBR7 (ubiquitin protein ligase E3 component n-recognin 7)
- RELB (RELB proto-oncogene, NF-kB subunit)
- PRY (PTPN13 like Y-linked)
- ISYNA1 (inositol-3-phosphate synthase 1)
- ATP2A3 (ATPase sarcoplasmic/endoplasmic reticulum Ca2+ transporting 3)
- ATP2B1 (ATPase plasma membrane Ca2+ transporting 1)
- KHDRBS3 (KH RNA binding domain containing, signal transduction associated 3)
- SOX11 (SRY-box transcription factor 11)
- REEP4 (receptor accessory protein 4)

Down-regulated or lower (10):
WDR26, ADD3, GABRP, FOXG1, BBS4, DNASE1L1, CIB2, ASXL2, ACSBG1, PRL
